Gene list: K562 CYCLOCYTIDINE HCL 10UM 24H
Species: Homo sapiens
Database: Enrichr library Sciplex Drug Perturbation Signatures 2025
Set type: genes differentially expressed after treatment with a drug or compound
Resource: https://jaspar.elixir.no/

Up-regulated or higher (498):
TRAK1, MMS22L, TXNDC12, RBM33, MLXIPL, DTL, RCOR1, RBM6, SDHB, BCR, ACTR3C, IMMT, DHCR7, EXO1, SORCS1, CLIP1, LAPTM5, CALU, MEF2A, SNX9, UBR3, ITPR1, PHACTR4, PLEKHA5, WDHD1,
CCSER2, HBE1, CTNNAL1, RABGAP1L, ARID3A, MACF1, MYBL2, NIN, RNF111, EMP3, KDM4C, EPB41, RFX2, SLC39A11, SSH2, MCM8, TMOD3, CDC42EP4, HBA1, NOD1, UBXN7, VCL, WASF2, ITGB1, MYO9B,
WDFY3, MARK3, FANCI, FANCL, RESF1, MARCHF3, POLA1, RASSF3, EZR, CLSPN, PPM1E, PTPRJ, RAP1B, RSBN1L, ATP2B4, CASP8AP2, ZFAND6, TFR2, MYO3B, MARK2, CD70, NES, TPR, SLC22A23, CIP2A,
PTH2R, ENSA, EVI5, RRM2, AKAP9, KNTC1, SPIDR, NUP214, ZNF440, PACS1, TRAM2, ENKUR, CHST11, ANO10, PROS1, NAV1, TUT4, CREB1, CORO1C, AMMECR1, LIMD1, EIF4G3, PRKDC, DDX6, CENPP,
JAK1, ORAI2, TTBK2, ELAPOR2, TNFRSF1B, SPATS2, SSBP2, NFAT5, FAXDC2, ITSN1, XKR3, OGDH, CREM, NUSAP1, DNAJC6, CDC42SE2, IQGAP1, LRIG1, COP1, ATAD5, RABEP2, SLC25A1, CENPK, NVL, SPC25,
KLHL22, CLCN3, MAPK1, ABHD5, NOSTRIN, NEBL, GALM, TMEM59, KIF5B, IQGAP2, ATAD2, TCF19, INTS7, CDH12, RRM1, P4HB, SRPK2, CCDC14, GINS1, DEPDC5, ZC3HAV1, MAP3K14, PLEKHM2, ROBO2, RUNX1,
HBA2, RAD18, ADAMTS14, ELP4, KDM2A, PHF20, TP53BP1, ZFPM2, NDUFAF6, ITGA2B, CCND3, POLE, TEX15, HBG1, PRKCA, RAPGEF2, DOCK2, LTBP1, TLK1, TNIK, UBR1, SLC10A7, MSI2, SHLD1, GLCCI1,
CAMTA1, CEP128, ABCC1, NEDD4L, NIBAN1, ATF6, HAT1, ZDHHC20, WDR76, CARD11, TGFBR3, RBFOX2, CCM2, MARCHF1, PI4KA, CEP295, ARHGAP18, DOK7, CMIP, ACSM3, METAP1, VPS13B, SMCHD1, KIF13B, MFGE8,
ACTR2, LONP2, TAF15, PKN1, SLC30A9, LRP5, FAM117A, CTPS2, AAK1, ZYG11B, POLA2, VPS29, HIBCH, SPAG9, USP33, LETMD1, CTDSPL, TANGO2, USP37, PSME3IP1, FBXL20, ZNF609, ABL1, KIF15, RNF38,
TMEM156, HIP1, ERC1, UPF2, NFATC2IP, MAST2, BAZ1B, ST6GAL1, RHAG, ACER3, PSPH, TOPBP1, AFF4, RORA, ZNF367, BRI3BP, RAD54L, HSPA4, CARHSP1, GOLM2, GALNT6, ITFG1, TARS1, ILRUN, AFF1,
TK1, PICALM, FOXP1, NCALD, KLHL8, SELENOI, DENND4A, POLH, KPNB1, ABHD2, CHAF1B, DNAJC1, STAU2, GDF15, KIF1B, ARID4B, GALNT10, TRAPPC9, PLAGL1, NCAPD3, ARHGAP21, STK38, SRSF4, DLG5, LIMK2,
MYH10, ANKRD26, ACYP2, DROSHA, PRIM1, HBG2, RAD51B, TMCO1, ASF1B, RFC2, PDE4A, TGOLN2, DST, MYO1F, GDA, UTRN, RFWD3, SDCCAG8, FLNB, CFH, RABEP1, MAP3K5, FOXO3, DGCR8, LMBR1,
ERMP1, MGAT5, SYNJ2, MAP2K1, TEC, FAM222B, MOB1B, ASH2L, FAF1, ATP6V0A2, LIN54, RAVER2, RPAP2, CPEB3, BCL2L13, NLRP1, RELN, DCAKD, DENND4C, GABRG3, NFATC3, OSBPL6, AHCYL2, ZBTB20, KIF2A,
ITSN2, CHAF1A, ASAP1, KANK2, SNAP29, DIAPH3, FBXO42, SH3BP5, TOP6BL, FAM111A, MCM4, RAD51C, QPRT, SCG3, ABHD3, CDC45, PIK3CB, PHIP, BLM, SMC5, PRKCB, MACO1, MYO19, STIL, KIAA1958,
MMAB, CSNK1A1, SLC25A37, UBE2H, VOPP1, ATP2A3, YES1, BRIP1, DNM1, AKAP12, MANBA, STAT3, ADGRV1, SRGN, NSD3, XRCC2, FANCA, PCDH9, ATF7IP2, ANGPT1, ELF2, ITGB3BP, CYFIP1, PTPN7, ZNF93,
CLTCL1, FCHSD2, RAB8B, CADM2, DNPEP, CHD6, DECR1, RERE, B2M, SAP130, UFD1, SLC44A5, HERC1, MELTF, NUDCD3, GPAT3, CLEC16A, SNX1, NETO2, MRTFA, BLVRB, GANAB, PRIM2, CDCP1, PBRM1,
FANCD2, CRPPA, CERS6, PPARD, RHCE, ZNF346, NPRL3, THRB, NIPBL, JARID2, SNRNP200, NCAPG2, ECM1, DIP2B, DEK, ZBTB38, NFATC2, CREB5, SORT1, LRIF1, PPP1R16B, GGNBP2, PHLPP1, ACOX1, TUSC3,
EHBP1L1, SOAT2, NEDD4, EZH2, CLIP2, UBXN2A, MSH2, DNA2, RTN3, VPS13D, COPB1, CDC42BPA, POLK, ACAP2, DHRS3, NUCB2, CFAP161, MEF2C, SPC24, NSD2, XIAP, CR1L, BBX, MICAL2, SYNJ1,
MGME1, ACD, PARD3, ASXL2, EMC3, SMC6, ESYT1, SIRT2, TSPAN5, IDH2, TMEM164, NSF, PNKD, TMED9, PLA2G12A, PLA2G6, MYO1D, AHI1, COCH, CYRIB, ZSWIM8, EPS15, SFTPA2, CPEB4, FYB1,
SOX6, HIRA, MICU1, UBN2, FRRS1, PTGES2, ZNF83, CENPU, GALNT12, NPAT, SMYD4, VPS41, SNX29, EXOC3L2, KIF2C, BRCA1, STYXL1, DSG2, SOS2, ROCK2, BABAM2, NR3C1, MTF2

Down-regulated or lower (498):
ABCA3, ABCC5, ABL2, ACACA, ACTN4, ADGRB3, ADNP, AFG2A, AFMID, AGAP1, AGFG1, AIG1, AK1, AKAP8L, AKR1A1, ALDH1A2, ALG13, AMBRA1, ANAPC16, ANKIB1, ANKRD11, ANKRD12, ANKRD17, ANKS1A, ANP32B,
ANTXR2, AP2B1, APRT, ARHGAP11B, ARID1A, ARID2, ARL15, ASH1L, ASPM, ASXL1, ATAD2B, ATP6V0E1, AUH, AURKA, AVL9, B3GALNT2, BCAS3, BCOR, BICD1, BNIP3L, BPTF, BRD3, BUB1, CALR, CAMKMT,
CANT1, CAPNS1, CAPRIN1, CBFA2T3, CCDC57, CCDC91, CCNY, CCT5, CD55, CDC123, CDC73, CDCA2, CDCA8, CDK12, CDK6, CDKAL1, CDYL, CELF1, CENPE, CENPF, CEP350, CEP85, CHCHD10, CHD1, CHD4,
CKAP5, CLNS1A, CLOCK, CMSS1, CNTNAP2, COASY, COG5, COMMD10, COMT, COPA, CRKL, CSDE1, CSE1L, CSNK1G2, CSNK2A2, CSPP1, CTBP2, CTSC, CTSD, CUL4A, CUTA, DDOST, DDX10, DDX56, DGCR2,
DHX34, DHX9, DLG1, DNAJB6, DNAJC11, DNAJC2, DYNC1H1, ECPAS, EEF2, EIF2B3, EIF3A, EIF3H, EIF3M, EIF4E, EIF4G1, EIF5B, ELOF1, ENO1, EP300, EPHB6, ERCC8, ETF1, ETV6, EXOC4, FAM120A,
FASTKD1, FBL, FBXO11, FHIT, FLNA, FZR1, G2E3, GAB2, GAN, GAPDH, GATAD2A, GFPT1, GLUL, GLYR1, GMDS, GMEB1, GNPDA1, GOLGA4, GPBP1L1, GPC5, GPHN, GSE1, GTF3C2, H1-10, H2AC6,
H2BC11, H2BC8, H3-3B, H3C4, H4C3, HACD3, HADHA, HDAC8, HDGF, HEATR1, HIBADH, HLCS, HM13, HMGB1, HMGCR, HMMR, HNRNPA2B1, HNRNPC, HNRNPD, HNRNPU, HP1BP3, HSP90AA1, HSP90AB1, HSP90B1, HSPA5,
HSPA9, HSPD1, HUWE1, IGF1R, IGF2BP1, IGF2BP2, IMMP2L, INO80, INSIG1, INTS6, IPO7, ITFG2, ITGA5, JMJD1C, KANSL1, KAT6A, KAT6B, KAZN, KCNK5, KCNQ5, KDELR1, KDM1A, KDM3B, KDM5A, KDM5B,
KHSRP, KIF14, KLHDC10, KLHL20, KMT2A, KMT2C, KRT18, KRT8, LARP1, LARS1, LBR, LCORL, LDHA, LDLR, LIN28B, LMNB1, LNPK, LONP1, LRBA, LRPAP1, LRRC41, LRRFIP1, LSG1, LYRM4, MAP4,
MAZ, MBNL1, MBNL2, MCCC2, MDN1, MECP2, MED13L, MEIOB, METTL2A, MKI67, MKLN1, MLLT10, MLXIP, MRTO4, MSL2, MTCH2, MTREX, MTX2, MUSK, MYB, MZT2A, NAA11, NAA15, NARS2, NAT10,
NBAS, NCAM2, NCLN, NCOA3, NDC1, NDUFA10, NDUFAF2, NDUFB7, NEK7, NFE2L2, NGLY1, NLN, NME7, NMU, NOC2L, NOCT, NOP56, NOP58, NPEPPS, NPM1, NR6A1, NSD1, NUBPL, NUCB1, NUCKS1,
OCIAD1, OGA, OPA3, OSBPL8, P3H1, PAFAH1B1, PAFAH1B2, PAICS, PARK7, PCED1B, PCSK7, PDCD6, PDIA3, PDSS2, PFKFB4, PHB1, PHC3, PHF14, PHKB, PIAS1, PIF1, PIKFYVE, PKN2, PLCB1, PLOD1,
PMEPA1, PNISR, POFUT3, PPA1, PPP1R9B, PPP2R2A, PPP2R5A, PPP2R5C, PPP2R5E, PPP6R2, PRKAR2B, PRRC2B, PRRC2C, PSMA1, PSMD2, PTBP2, PTMA, PTPN2, PUM3, PUS7, QKI, QRICH1, RAB3GAP2, RAB6A, RABL6,
RAD23B, RANBP2, RB1CC1, RBM14-RBM4, RBM15, RBM19, RBM3, RC3H2, RCC1, REPS1, RFX3, RHOA, RHOT1, RLF, RNASE1, RNF216, RNGTT, RPL15, RPL18, RPL19, RPL22, RPL23A, RPL27A, RPL30, RPL31,
RPL35, RPL37, RPL7, RPLP0, RPLP2, RPS16, RPS19, RPS24, RPS8, RREB1, RRP1B, RSRC1, SAMSN1, SART3, SCAF4, SCAF8, SCD, SCFD2, SCMH1, SCN9A, SDHAF3, SEC24B, SENP6, SERINC5, SET,
SETD2, SETD5, SF3A3, SGMS1, SINHCAF, SLC16A1, SLC1A5, SLC20A2, SLC2A3, SLC35D4, SLC35F2, SLC35F5, SLC38A1, SLC39A6, SLC6A6, SLC6A8, SLCO2B1, SMAD2, SMARCA4, SMC4, SMYD3, SND1, SOS1, SPG11, SPRED1,
SREBF2, SRMS, SRPK1, SRRM1, SRRM2, STAT5A, STAT5B, STK40, STRBP, STXBP5, SUMF1, SUPT20H, SUPT3H, SUPT5H, SYAP1, SYNGR2, TAF1D, TAF2, TAF4B, TANC2, TAOK1, TBCK, TBL1XR1, TCF12, TCF7L2,
TCP1, TET1, TFB2M, TFPI, TFRC, THADA, THOC2, TIAM2, TIMP1, TMC6, TMED3, TMEM165, TMEM63A, TMEM87A, TNFRSF10B, TNPO2, TNPO3, TNRC18, TOP2B, TPST2, TPX2, TRA2A, TRAP1, TRAPPC10, TRIM24,
TSC22D2, TSEN2, TTC7B, TUBA1C, TYW1, UBAP2, UBE2L3, UBE2O, UBE3D, UBE4B, UBP1, UCK2, URB1, USP15, USP34, USP8, USP9X, UTP20, VARS1, VKORC1L1, VPS51, VPS54, VWA8, VWDE, WDR43,
WWOX, WWP2, XPO4, XPO5, XRCC4, XRCC5, YARS1, YDJC, YME1L1, YWHAE, ZC3H4, ZCCHC7, ZFYVE28, ZMPSTE24, ZMYND8, ZNF124, ZNF207, ZNF276, ZNF292, ZNF638, ZNF644, ZNF655, ZNHIT6
